# CTRL

Organism: Homo sapiens
Source: Harmonizome dataset CM4AI KOLF21J CRISPRi Gene Perturbation Atlas
Set type: gene perturbation
Association: gene-gene perturbation associations by differential expression of gene A following perturbation of gene B
Measurement: gene expression by RNA-seq

chymotrypsin-like.  (NCBI Entrez Gene Database, 1506)

Increased expression (225):
FIBIN, KRT80, DHRS9, PROX2, S100G, GNAT2, RS1, DOK7, WNT3A, KLHL33, SYCP3, GDF6, GPR83, HSPB6, KLHL6, SVOP, APOL1, LY96, GNLY, IHO1, COQ6, LCN15, CXCL13, ANXA8, SLC43A3,
PI16, XAF1, CCNB3, PGBDF, CEP290, SLC35G5, KLRK1, CYP2E1, JRKL, PRODH2, CABS1, CDKN2B, PCDH8, CD33, KIF2B, MS4A15, KCNE2, IVL, ANKK1, OR5V1, LRRC63, ZNF556, ABCG5, HBA1, PAX2,
FAM156B, LILRB4, SCNN1G, SLC30A2, SSTR3, SFTPB, B3GNT8, CTRC, REELD1, OTOR, OR6F1, WDR64, ASB5, XKR3, OR1R1, KHDC1L, LTB, RD3, MCHR2, SULT1B1, ZNF593OS, H4C15, H2AC1, H3C15, CFAP206,
H2BC3, CCDC198, DERPC, DLK1, COX8C, FAM153A, FAM3D, RAET1E, ACR, LRRD1, HTR6, NR1H4, SLC26A9, ERAS, PCDHA2, PTPRH, LGSN, NPIPB8, SAMD15, SAA2, EXOC3L1, NPFF, PDE1B, CKM, SLC26A4,
LMNA, PTGIR, DEFB119, NANOGNB, TBC1D10C, PGM5, TAS2R43, ANGPTL5, ANGPTL3, PRM2, RP1, NPFFR1, SLFN14, NPHS2, RAB7B, TSKS, TMEM86A, RESP18, OR6C75, KRT15, PLA2G4D, GRIN1, ZNF541, DNAJC22, AMIGO1,
PRR15L, KLHL1, MC5R, PIH1D2, GH2, MLC1, APOL6, CDH12, ZNF648, ITGA8, SPDEF, PRSS21, DGKI, RASA1, POU4F1, OR6J1, CYP4A22, STEAP4, HAND1, PRR29, SPACA5, OR4D9, MRC1, MYO1A, AMN,
AREG, SH2D1B, C2CD4B, SERPINA6, PPP1R14D, RNF225, NPC1L1, OR6B1, SAMD5, MNX1, UTS2B, ITGB2, SCNN1B, ISYNA1, AMPD1, DENND6B, SIAH3, RAMP1, F7, GLB1L, EIF4EBP1, LPP, MYH10, NPM1, EPG5,
ELAVL4, PNMA8B, MEPE, PRPF38B, SFTPD, TUBB1, SCOC, NAP1L4, POLR3G, KATNAL2, MORN4, ZMYND8, GCKR, SPDYE2B, CREM, G3BP1, ZBTB11, AFAP1, ANKRD10, DUSP5, LAPTM4B, GLE1, TST, SLCO4C1, LCA5L,
ACP3, RNPEP, ZNF778, GANC, PIAS1, PALM3, DNAAF9, NOMO3, CHRAC1, SEMA6C, ZNF318, TMEM231, FBF1, TPM2, SQSTM1, ARSJ, NIPAL1, LAMC2, SLC30A7, NOL3, MGRN1, CLINT1, ZNF404, RPL23, ANO1

Decreased expression (100):
A4GALT ECRG4 DES RRH ROBO1 PNPLA8 VSIG10 TP53INP2 SLC5A8 RPS16 ZNF660 CACNA1F LYPD1 ANAPC5 DHRS11 GAK RNASEH1 PCDHGC3 CHRM5 PRPF3 CPQ NWD2 REEP6 GALR3 CRB1
C10orf90 IL4I1 HES2 EMCN DDX53 SPINK1 LTBP2 PNMA8C MISP3 CHIT1 EPHA10 KY TMEM190 ISL1 GPRC6A LRRC32 RNF113B IL12A CIMIP4 SNAP91 COMMD6 ERAP1 TRIM24 OCA2 CBX4
JAZF1 FAM163A CBY3 KCNK10 RPS17 TTC33 SPTSSB TENT4A NDUFC2 RUSC1 USP42 CHKA MAPK8IP3 LGALS3BP HLA-DPB1 PTPN4 POMZP3 POP1 ADA2 SLC7A10 ZNF525 FIBP DFFA IRF1 MARVELD2
SEC61G RAB38 ELL3 MLST8 ARHGAP21 ETFA MAFF KCTD11 CCDC159 WDR17 OLFML3 SMURF1 FAM53B NPY1R ABLIM1 GPRC5B IKBKB STK25 LMNB2 CCDC134 DPF2 VTA1 POLR3F MEIOB CPNE5
